# Betamethasone dipropionate_NCI-H2030

Organism: Homo sapiens
Source: Harmonizome dataset Tahoe Therapeutics Tahoe 100M Perturbation Atlas
Set type: drug perturbation
Association: gene-drug perturbation associations by differential expression of gene following drug perturbation
Measurement: gene expression by RNA-seq

Betamethasone dipropionate perturbation in NCI-H2030 cell line (Tahoe Therapeutics)

Increased expression (100):
PM20D1, MT2A, BIRC3, TOP2A, NPM1, NAMPT, HSP90AA1, FGB, AKAP12, WDR43, PABPC1, SRGN, FGA, HSPD1, KLF6, CENPF, HSP90AB1, MKI67, HNRNPU, MIS18BP1, PSMD14, CALM2, PRKDC, RPL3, FXR1,
LUC7L3, SEMA3C, FTH1, RAD21, TPX2, RTN4, ANKRD28, YBX3, HMGB2, ASPM, RBM27, RBM25, EEF2, SIN3A, NAP1L1, IFIT2, DLGAP5, CNOT6L, PRPF40A, CCNL1, SERBP1, G2E3, LRPPRC, LAMB1, PKM,
CENPE, BUB1B, DDX56, TFG, RPS7, RPL4, PSMC6, CRY1, NUSAP1, HNRNPA1, LAPTM4A, DNAJC5, HNRNPDL, POTEF, CAVIN2, FAM135A, PNISR, KIF23, EIF3A, EIF3E, DHX9, ERRFI1, SF1, ECT2, SYNCRIP,
KHDC4, HNRNPH1, TMEM123, BCLAF1, EIF4G1, BIRC2, PCBP2, TPM3, CITED2, CTNNB1, UBE3A, HSPA4, FOXJ3, BUB1, YBX1, PRR11, EIF4H, MIER1, CYRIB, PSMA3, DEK, SBNO1, GTPBP4, CCDC6, WTAP

Decreased expression (100):
- ROBO2 (roundabout guidance receptor 2)
- GAPDH (glyceraldehyde-3-phosphate dehydrogenase)
- DOCK4 (dedicator of cytokinesis 4)
- ERO1A (endoplasmic reticulum oxidoreductase 1 alpha)
- PITPNC1 (phosphatidylinositol transfer protein cytoplasmic 1)
- SAMD4A (sterile alpha motif domain containing 4A)
- THSD4 (thrombospondin type 1 domain containing 4)
- TMSB10 (thymosin beta 10)
- CMIP (c-Maf inducing protein)
- VIM (vimentin)
- FTL (ferritin light chain)
- PDE4D (phosphodiesterase 4D)
- TM4SF1 (transmembrane 4 L six family member 1)
- IGFBP3 (insulin like growth factor binding protein 3)
- FNDC3B (fibronectin type III domain containing 3B)
- PLOD2 (procollagen-lysine,2-oxoglutarate 5-dioxygenase 2)
- IER3 (immediate early response 3)
- PYGL (glycogen phosphorylase L)
- FMNL2 (formin like 2)
- DOCK5 (dedicator of cytokinesis 5)
- SVIL (supervillin)
- EGFR (epidermal growth factor receptor)
- FLNB (filamin B)
- NFAT5 (nuclear factor of activated T cells 5)
- UBASH3B (ubiquitin associated and SH3 domain containing B)
- SIPA1L1 (signal induced proliferation associated 1 like 1)
- ZFAND3 (zinc finger AN1-type containing 3)
- P4HB (prolyl 4-hydroxylase subunit beta)
- MKLN1 (muskelin 1)
- TRIO (trio Rho guanine nucleotide exchange factor)
- IGF2 (insulin like growth factor 2)
- SMOC1 (SPARC related modular calcium binding 1)
- GBE1 (1,4-alpha-glucan branching enzyme 1)
- HSPA5 (heat shock protein family A (Hsp70) member 5)
- S100A6 (S100 calcium binding protein A6)
- KCNMA1 (potassium calcium-activated channel subfamily M alpha 1)
- EIF1 (eukaryotic translation initiation factor 1)
- SHANK2 (SH3 and multiple ankyrin repeat domains 2)
- EXT1 (exostosin glycosyltransferase 1)
- CXCL8 (C-X-C motif chemokine ligand 8)
- ACTG1 (actin gamma 1)
- TPT1 (tumor protein, translationally-controlled 1)
- ATXN1 (ataxin 1)
- RPL19 (ribosomal protein L19)
- GLIS3 (GLIS family zinc finger 3)
- HLA-B (major histocompatibility complex, class I, B)
- LPP (LIM domain containing preferred translocation partner in lipoma)
- USP34 (ubiquitin specific peptidase 34)
- KYNU (kynureninase)
- MCL1 (MCL1 apoptosis regulator, BCL2 family member)
- AGAP1 (ArfGAP with GTPase domain, ankyrin repeat and PH domain 1)
- ZSWIM6 (zinc finger SWIM-type containing 6)
- FAM107B (family with sequence similarity 107 member B)
- MAML3 (mastermind like transcriptional coactivator 3)
- MACF1 (microtubule actin crosslinking factor 1)
- NRG1 (neuregulin 1)
- SRGAP1 (SLIT-ROBO Rho GTPase activating protein 1)
- NEGR1 (neuronal growth regulator 1)
- ITGA2 (integrin subunit alpha 2)
- ZBTB20 (zinc finger and BTB domain containing 20)
- SERPINE2 (serpin family E member 2)
- AHNAK (AHNAK nucleoprotein)
- NF1 (neurofibromin 1)
- COXFA4L3 (cytochrome c oxidase associated subunit FA4L3)
- DST (dystonin)
- ACTN1 (actinin alpha 1)
- ARHGAP26 (Rho GTPase activating protein 26)
- NEDD4L (NEDD4 like E3 ubiquitin protein ligase)
- IMMP2L (inner mitochondrial membrane peptidase subunit 2)
- ASPH (aspartate beta-hydroxylase)
- RAB1A (RAB1A, member RAS oncogene family)
- EIF4G3 (eukaryotic translation initiation factor 4 gamma 3)
- SUPT3H (SPT3 homolog, SAGA and STAGA complex component)
- DHRSX (dehydrogenase/reductase X-linked)
- HIVEP2 (HIVEP zinc finger 2)
- NEBL (nebulette)
- MYOF (myoferlin)
- NUMB (NUMB endocytic adaptor protein)
- MTHFD1L (methylenetetrahydrofolate dehydrogenase (NADP+ dependent) 1 like)
- ARHGEF28 (Rho guanine nucleotide exchange factor 28)
- GRAMD1B (GRAM domain containing 1B)
- PATJ (PATJ crumbs cell polarity complex component)
- ATG7 (autophagy related 7)
- CAVIN1 (caveolae associated protein 1)
- STC1 (stanniocalcin 1)
- BICC1 (BicC family RNA binding protein 1)
- VPS13B (vacuolar protein sorting 13 homolog B)
- PMEPA1 (prostate transmembrane protein, androgen induced 1)
- S100A10 (S100 calcium binding protein A10)
- HERC4 (HECT and RLD domain containing E3 ubiquitin protein ligase 4)
- ELL2 (elongation factor for RNA polymerase II 2)
- ALCAM (activated leukocyte cell adhesion molecule)
- SMAD3 (SMAD family member 3)
- NAV3 (neuron navigator 3)
- PARD3 (par-3 family cell polarity regulator)
- GPRC5A (G protein-coupled receptor class C group 5 member A)
- AK1 (adenylate kinase 1)
- CUX1 (cut like homeobox 1)
- MAP3K20 (mitogen-activated protein kinase kinase kinase 20)
- RICTOR (RPTOR independent companion of MTOR complex 2)
